Gene list: Clobetasol propionate_SNU-1
Species: Homo sapiens
Database: Harmonizome dataset Tahoe Therapeutics Tahoe 100M Perturbation Atlas
Description: Clobetasol propionate perturbation in SNU-1 cell line (Tahoe Therapeutics)
Set type: drug perturbation
Association: gene-drug perturbation associations by differential expression of gene following drug perturbation
Measurement: gene expression by RNA-seq

Increased expression (100):
PDE4D, SCD, HSPA5, EGFR, ZFAND3, RTN4, PDGFC, DSCAM, ERO1A, SSBP2, TXNRD1, TJP1, GARS1, ANK2, ITGB1, NCEH1, RBM39, EZR, HSP90B1, SLC38A2, TBL1XR1, EML4, EXT1, JMJD1C, ZBTB20,
ZEB1, ADAM9, GOLGA4, NFAT5, GSK3B, QKI, ZNF292, NCKAP1, SLC7A11, PICALM, ELOVL5, CRIM1, ROCK1, TFG, IARS1, ATP9B, ECT2, BIRC6, COG5, EEF1A1, SENP6, NAMPT, CTNNA1, ZNF608, ANKRD17,
EIF4A2, INPP4B, CDC73, EVI5, TEAD1, CAMTA1, ANKRD11, LDHA, FNIP1, TMEM41B, NBAS, KDM4C, TMEM135, KMT2E, MEF2A, CLTC, LUC7L2, GLS2, VPS13B, NUP58, PPP2R2A, COG6, KDM6A, SPTAN1, PDE4B,
ARL15, CLIC4, VMP1, SETD5, UBR5, CCNL1, CNOT1, FLNB, WAC, ARIH1, TTC3, BRWD1, SAMD4A, IMMP2L, AKAP9, PUM2, PTK2, SGMS1, ZNF644, HEG1, RHOA, SPRED2, FER, ENOX1, RNF145

Decreased expression (100):
PTMA, BMP10, TPT1, RPL35A, MKI67, B3GALT1, RPS6, RPS8, NAV2, ACTG1, RPL19, TOP2A, SMC4, RPLP1, CENPF, HSP90AA1, CCND1, RPL34, NUCKS1, ARL6IP1, WSB1, CPED1, RPLP0, BMP2K, S100A4,
RPS3, RPS27A, KPNB1, NAP1L1, CALM2, RPS19, RBMS3, RPL37A, DIAPH3, KHDRBS1, HSPB1, RPLP2, DLG1, ARL4C, TUBB4B, RPL11, RPL36, RPS12, STAT1, RPS13, GNAS, MYL12B, HJURP, RPL31, EIF2AK2,
KIF5B, ALDH1A2, RPL38, RPL26, RPL23, AGAP1, MT2A, RPL12, SDK1, YWHAB, GSE1, RPL7A, RPL9, EBNA1BP2, RPL13A, MYO5C, TANC2, CUX1, SYNE2, IFI6, SLC1A3, S100A9, B2M, RPS27, HMGB1,
SEMA3A, TPI1, RPL28, BCOR, DHRSX, RIGI, RPS24, RACK1, RPL8, TMSB10, SMC3, DEK, IFITM3, UNC13A, TPX2, AKAP12, FTL, RPS11, EMP3, NSD2, RRBP1, TMSB4X, PRC1, HLA-B, HNRNPD
